Gene set: Rutin
Species: Homo sapiens
Database: Enrichr library LINCS L1000 Chem Pert Consensus Sigs
Set type: genes differentially expressed after treatment with a drug or compound
Resource: https://maayanlab.cloud/sigcom-lincs/#/Download

Up-regulated or higher (244):
POP7 YAP1 KIF14 SPTSSA MAGEA3 EIF4G1 PARP12 CKAP4 DMD SETMAR CXCL11 NME1 ACP2 CCR2 ARG2 RACGAP1 AQP3 DPYD PHTF2 PACSIN2 TPX2 TGFBI TYMP FGL2 EIF3B
CHMP6 HPGD TAGLN2 POLR2I CXCL9 LMO4 FSD1 FKBP4 RAMP1 KCNMA1 PID1 TTLL12 PGAM1 TMEM106B SDHAF1 VKORC1 LAPTM4B FAM3C CXCL10 SMUG1 MCAT RBX1 FAM13A CST4 TACC3
COL4A5 INPP5A RRS1 PUDP TNIP1 MAGEA12 LPAR6 FKBP1A SRM UBE2C PITPNB ADAMDEC1 NKX3-1 GRIA2 BIK ISG15 DCXR EMX2 GPR161 IL13RA2 WFDC2 SPR PIK3CD RIPK4 THBS1
NUSAP1 CCNB1 LSM2 IGFBP3 ZNF395 TENT4A TOMM40 CD40 RBM42 COL4A6 GBP1 LGALS2 KIF11 EXOSC4 CAV1 CLEC10A CASP10 MBOAT7 ATXN10 SNRPB CCNA2 FXYD1 STEAP1 ESPL1 CNN3
RIN2 EIF5A MAPK1 PLPP1 CCND1 SLC25A14 IL27RA FABP6 TFPI2 HLA-DPA1 WLS CDCA3 DEGS1 PTPRF RELB GRWD1 GNAI1 THAP7 CENPX PEA15 CCNE1 ZFP36L1 ST13 HLF RANBP1
SSBP2 SEMA3C HLA-DQB1 COL3A1 IFI6 SNRPG ZWINT NXN GREM2 GGH TPSB2 AURKA CNN1 TAF15 ENC1 ID1 NR3C1 SMC2 DGCR2 SCO2 CDC25B TPSAB1 RAD23B HLA-DRA ADSL
LEF1 PFKP PLK1 TNNT1 CST3 CANT1 MRPS12 RHOBTB3 MCM3 SDF2L1 SST POLD1 ROBO1 CCNB2 RPS6KA5 SMAD1 DNAJC12 FZD2 ADORA2B NRXN3 MICAL2 CD9 CHEK2 ELK3 AHSA1
NCAM1 TESK1 CD1E NVL RAB11FIP2 GPNMB CDCA4 HLA-DPB1 CD74 PRKACB RNF43 RNF167 HDHD5 BCHE CHN1 TLR4 BPHL RGL1 PRAME NOTCH2 POLR2F IGF2BP3 CDC42EP3 EIF1AX MTHFD1
TES MEIS2 PCLO PMM2 GTSE1 RBM23 SECTM1 ARHGAP15 GNG11 ARNT2 COL6A2 NUDT1 UBA2 ID3 FLRT3 CKB ACTL6A DEK PDGFC DICER1 IFI16 GINS1 HOXB2 SHCBP1 GNAS
NBPF10 PLA2G4A TMEM14B CXCL13 TSC22D1 TSPAN4 PTRH2 TNFSF10 SCN3A PON3 PLXNB2 HLA-DQA1 MAGEA6 ASPM ZNF467 SMC1A HLA-DRB1 THOC5 MCTP1

Down-regulated or lower (247):
ABAT, ABLIM1, ACKR3, ADCY9, ADM, AGT, AGTPBP1, AK1, AKR1B10, AKR7A2, ALDH2, ALOX5AP, ANK2, ANOS1, ANXA3, APBB2, AQP1, AREG, ARHGEF10, ARMCX1, ARMCX2, ARMCX6, ASCL1, ASS1, ATP5PD,
AZU1, BBOX1, BEX1, BGN, BHLHE41, BTG1, BTG2, CA12, CALB1, CAMK2N1, CCN2, CD44, CD55, CD69, CD93, CDKN1A, CEACAM5, CEACAM6, CH25H, CHI3L1, CLDN10, CLEC11A, CLIC5, COBL, COL4A3,
COX7A1, CRABP1, CREB3L2, CRISP3, CRK, CRYAB, CSTA, CSTB, CTSG, CXCL12, CXCL2, CXCL8, CYBA, DDIT3, DDX3Y, DDX42, DHCR24, DLK1, DOK5, DSG3, DUSP5, E2F2, EAF2, EIF1AY, ELANE,
ELOB, FABP4, FABP7, FAM107A, FBXO11, FCGR3B, FGB, FGF1, FGG, FLT3, FSTL1, FTH1, FXR1, G0S2, GAB2, GABRP, GAL, GAS1, GDF15, GMDS, GOLGA8H, GPATCH8, GPM6B, GPR183, HBB,
HEATR1, HEPH, HMGCS1, HMOX1, HOPX, HP, IGFBP4, INSR, ISCU, JAM2, JMJD1C, KBTBD11, KCNJ16, KDM5D, KLK6, KYNU, L1TD1, LAPTM4A, LBP, LGALS3, LGALS4, LHPP, LSM5, LTF, LXN,
LY86, LYN, MAB21L2, MAMLD1, MAPT, MELK, MGLL, MGP, MNDA, MS4A3, MT1E, MTMR11, MUC5B, MXRA7, MYB, MYBPC1, MYO6, NEBL, NES, NFASC, NQO1, NR2C1, NUDT4, OLR1, OPN3,
ORM1, PCNA, PDE4B, PHIP, PHLDA1, PHYH, PI3, PLAAT3, PLEK, PLGRKT, PLIN2, PLSCR4, PNISR, PODXL, POSTN, PPP1R16B, PROM1, PTPRD, PTPRG, PYCARD, RAB11FIP1, RAB29, RASSF2, RBM34, RBP1,
RET, RGCC, RGS1, RNASE3, RPS27L, RPS4Y1, RSRP1, RUBCNL, S100A11, S100A12, S100A8, S100A9, S100P, SASH1, SAT1, SCG5, SEC14L1, SEL1L3, SELENBP1, SELENOP, SERPINA3, SERPINB1, SERPINB5, SERPINB9, SFRP1,
SFRP4, SH3YL1, SLC12A2, SLC15A2, SLC16A2, SLC16A4, SLC1A1, SLC6A14, SLC7A11, SLPI, SPP1, SQSTM1, SRPX, SRPX2, STC2, STIMATE, TANK, TAOK3, TCN1, TF, TFF1, TFF2, TGFBR2, THBD, TIMP4,
TMCC1, TMT1A, TP53I3, TPP1, TRIM22, TTC39A, TTN, USP9Y, VAMP1, VAT1, VAV3, VSNL1, VTCN1, WASF2, WDTC1, WIPI1, XYLT1, ZDHHC6, ZFP36, ZMAT3, ZNF185, ZNF423
